Gene set: CRCGN017_MCF10A.TP53.M_24H:O19
Species: Homo sapiens
Database: Harmonizome dataset Carcinogenome Chemical Perturbation Carcinogenicity Signatures
Description: 1-naphthylamine 102.67 um perturbation at 24 h in MCF10A.TP53.M (Carcinogenome)
Set type: small molecule perturbation
Association: gene-small molecule perturbation associations by differential expression of gene following small molecule perturbation
Measurement: gene expression by L1000 assay

Increased expression (25):
- HYOU1 (hypoxia up-regulated 1)
- SLC35A1 (solute carrier family 35 member A1)
- MMP1 (matrix metallopeptidase 1)
- COMP (cartilage oligomeric matrix protein)
- ABHD4 (abhydrolase domain containing 4, N-acyl phospholipase B)
- RALA (RAS like proto-oncogene A)
- MAP7 (microtubule associated protein 7)
- WDR7 (WD repeat domain 7)
- YTHDF1 (YTH N6-methyladenosine RNA binding protein F1)
- ACAA1 (acetyl-CoA acyltransferase 1)
- GRB7 (growth factor receptor bound protein 7)
- SH3TC2 (SH3 domain and tetratricopeptide repeats 2)
- PLA2G15 (phospholipase A2 group XV)
- LGMN (legumain)
- NDST2 (N-deacetylase and N-sulfotransferase 2)
- PGAP4 (post-GPI attachment to proteins GalNAc transferase 4)
- GNG13 (G protein subunit gamma 13)
- PLA2G7 (phospholipase A2 group VII)
- PLEKHH3 (pleckstrin homology, MyTH4 and FERM domain containing H3)
- HBB (hemoglobin subunit beta)
- ATP6V1B1 (ATPase H+ transporting V1 subunit B1)
- PCDHA9 (protocadherin alpha 9)
- DDR1 (discoidin domain receptor tyrosine kinase 1)
- CCDC85B (coiled-coil domain containing 85B)
- ZNF304 (zinc finger protein 304)

Decreased expression (18):
- KDM3A (lysine demethylase 3A)
- HMG20B (high mobility group 20B)
- ITFG1 (integrin alpha FG-GAP repeat containing 1)
- UFM1 (ubiquitin fold modifier 1)
- PCCB (propionyl-CoA carboxylase subunit beta)
- LPGAT1 (lysophosphatidylglycerol acyltransferase 1)
- DYNLRB1 (dynein light chain roadblock-type 1)
- VPS4A (vacuolar protein sorting 4 homolog A)
- GRWD1 (glutamate rich WD repeat containing 1)
- PSMG1 (proteasome assembly chaperone 1)
- DLGAP3 (DLG associated protein 3)
- WWC3 (WWC family member 3)
- WASF2 (WASP family member 2)
- ADH5 (alcohol dehydrogenase 5 (class III), chi polypeptide)
- XPNPEP1 (X-prolyl aminopeptidase 1)
- TOMM20 (translocase of outer mitochondrial membrane 20)
- UQCR10 (ubiquinol-cytochrome c reductase, complex III subunit X)
- TAC4 (tachykinin precursor 4)
